# MTFR1

Organism: Homo sapiens
Source: CM4AI KOLF21J CRISPRi Gene Perturbation Atlas, Harmonizome

Up-regulated genes (192):
ABCB11, ABHD15, ACKR1, ACKR2, ACP7, ADA2, ADRA1D, AGR3, AKNAD1, AKR1B15, ALB, AMIGO3, ANGPTL8, ANKRD53, AOC1, APOC2, APOM, ARSH, ASGR2, ATP13A3, BHLHA9, BMP15, BTNL8, C16orf78, C17orf100,
CAGE1, CARMIL1, CCDC124, CCDC90B, CCER2, CD82, CDC20B, CDH10, CEBPA, CELF4, CFAP65, CHRNG, CLDN16, CLEC12A, COXFA4L2, CPD, CRBN, CRYGA, CSF2RB, CTAGE1, DIO3, DNAJC27, DPRX, DPY19L4, DRC1,
DYNLRB2, EFCAB3, FCER2, FFAR4, FGD2, FGL2, FOXC1, FXYD2, GBP4, GCSAM, GNPAT, GPR26, GREM1, GSTT2B, H2AX, H3C11, HPSE, HSD17B13, HSF5, IFITM5, IGFL3, IKZF5, IRAG2, IRX1, ITGB7,
JAKMIP1, KANK4, KCNE4, KCNIP3, KCNJ9, KLF2, LBHD1, LBX2, LCN1, LRG1, LRRC15, LRRC73, LRRC8A, LTB, LTV1, LY6G6C, LYNX1, MANEA, MANSC4, MFRP, MMP1, MMP13, MOGAT3, MRPL41, MUC17,
NDP, NKAPL, NME8, NPAS4, NPHS2, NR6A1, ODAPH, OIT3, OLAH, OLIG1, OOSP4B, OR1C1, OR2A2, OR5V1, OR6J1, ORAI2, ORM2, OTP, OVOL3, PAQR9, PAX2, PAX4, PCDH10, PCDHAC1, PCDHB10,
PCDHGB4, PFKL, PGLYRP1, PHOX2A, PLA2G4A, PM20D1, PPP1R27, PRDM12, PRR15L, PRSS38, PTGIR, PXDC1, PXT1, RASSF10, RGS4, RNASE1, RNF227, ROPN1B, RUFY4, S100A1, SANBR, SERPINB11, SERPIND1, SFXN5, SHLD3,
SIGLEC15, SIRPG, SLC39A7, SLC6A12, SNTG2, SSTR3, STX1A, SUMO1, SUPT7L, TAF7L, TAS2R31, TBX1, TBX22, TBXA2R, TCIRG1, TEKT1, TFEB, TGFB1I1, TM4SF20, TMEM86A, TMPRSS7, TNFRSF18, TNPO1, TPRX1, TPSG1,
TRIM10, TRPM7, TTLL9, TUBA3D, TUBB8, UBA7, UGT2B7, UTP23, VSTM1, WNT3A, WNT8B, ZFAND4, ZNF132, ZNF280D, ZNF396, ZNF436, ZNF98
